# BRD-K06355852

Organism: Homo sapiens
Source: Harmonizome dataset LINCS L1000 CMAP Chemical Perturbation Consensus Signatures
Set type: small molecule perturbation
Association: gene-small molecule associations by differential expression of gene following small molecule perturbation
Measurement: gene expression by L1000 assay

Increased expression (295):
MTNR1A, RPL23A, GRIK4, ITPR2, RPL37A, RPL32, RPL41, FBXO22, SEC14L4, ZNF550, BPHL, KIF23, MID2, SCARB1, CYP3A7, FBXW2, RPS23, LGALS14, MICA, IL18R1, MTERF3, KCNMA1, SACS, EEA1, STAT1,
PSORS1C1, NEDD9, FOXN3, MTARC2, PRP4K, IL10, TCP11L1, HEXA-AS1, VPS13B, EFR3A, SLC25A20, FN3KRP, FYCO1, VPS53, SULT2A1, SRR, ONECUT2, GFOD1, TMEM8B, UBASH3A, SMC1A, FAM13A, FEZ2, DCBLD2, MMRN1,
EPRS1, NCR1, ARSJ, HCP5, MTUS1, ASCC3, EPAS1, MAPRE3, TNFSF4, GNRH1, OTUD4, PDS5A, TNFRSF9, VKORC1, CTF1, SUN1, HCRTR1, UCN, BACE1, LUC7L3, AKAP11, DPYD, MED4, ARIH1, ZNF141,
COPS5, MAP4K5, HSD3B1, DRAM1, PDX1, CYP3A4, CDK2, RMDN3, SLCO1B3, SYNPO, ZNF37BP, OR2W1, ZNF343, RUNX2, NFE2L3, S100A3, MYCT1, BAZ2B, DGKE, MINDY3, MUSK, ACTR3, EPB41L2, SOX5, HERC1,
PSME2, RGS17, ZNF83, PTDSS1, GBP1, ALDH5A1, INTS8, MCCC1, NVL, LIMS1, HMBOX1, DOCK9, CDC14A, ARHGEF12, DEGS1, PURG, BLTP3B, HTR1B, RNF5, GSTA3, ANK3, ZFYVE21, SCRT1, OTC, DOCK4,
MBL1P, VSX1, PSMB9, ASCL2, MCTP1, TESK1, HSDL2, NAGA, PABPC1, FMO3, ABCC9, UTP25, BTN3A3, CD302, ABCG1, OR3A1, PPP4R1, SENP7, TAF6L, YTHDC2, LRP12, TAPBP, STK3, PTK7, EPB41L4A,
SOX14, EMC2, ZRSR2, CHN1, RPL19, AMIGO2, FDPS, LRPPRC, RIBC2, DDX1, EBI3, P2RX4, SPO11, RFNG, RO60, FCHSD2, ALAD, CLPX, QKI, KRTAP1-3, VPS13C, CDK3, GPR173, MYH10, TAL1,
UNC93A, CACNA1B, INVS, PTPN21, CYP1A1, IL15, ACTL6A, PNISR, ITSN2, APOC3, SCAPER, TRPC5, ADCY6, MARCHF6, PSEN2, FBXO28, PTPN14, BCL2L10, STX6, DDX5, IL17RC, MICALL2, CCT8, PUM2, RPS6KC1,
GGPS1, PLXNA1, WRN, YIF1B, ATG4A, RPIA, SLC25A16, SUSD5, HACD3, STX17, ZBED2, ATP12A, PREP, KLC1, TMC7, ZC3H11A, LY75, TGM2, POU3F1, MYBL1, FOLH1B, PIAS3, TUBGCP5, SLC39A8, CCDC47,
KAT2B, AGMAT, TMEM268, TMEM131L, SESN1, GOLGA2P5, HNRNPA3P1, FAT2, HTR1D, ZNF780B, ITPR3, MTRF1L, LIMS3, STX10, POGLUT1, PCDHA5, ZNF318, RDH8, FGR, ERBB3, IL2, RANBP9, NPFFR1, C1GALT1C1, PKD2,
PPP2R5B, QSER1, RPSA, MAGEC3, AMBN, RANBP17, IL1R1, SV2C, HLCS, B3GNT4, GALNT10, ANP32E, TMEM109, CHRNA3, CNIH4, SPP2, ARSA, GRAMD2B, RPS18, RAB6A, CD2AP, CYP2C8, SMAD6, MTRR, SPANXD,
NBR1, ATMIN, SCCPDH, STAT4, GUCY1B2, SERPINB6, VAMP4, UPB1, CD19, C5orf22, RXFP3, ANGEL2, JPT2, POLR2B, TNFAIP2, CHRNB4, SS18L1, SAYSD1, PRPSAP1, RASAL2

Decreased expression (350):
CFAP70, ZNF154, ZNF816, VIPR2, GMEB2, EDEM2, GNB3, ZBTB24, IFNA10, CETN1, CD5, MYH11, IFNA4, SOSTDC1, SPP1, CDH22, ATXN8OS, PTPRN2, TASL, VPS9D1, SIRT6, OR1F1, KCNJ16, LYZL6, PTN,
AGTR2, CNTN6, ZDHHC3, ARHGDIG, ACVR2B-AS1, PNLIPRP1, FCAR, KCND1, ZNF835, MAML3, MEFV, BAHCC1, SH3GL2, IFNA17, PUF60, CA4, RPGRIP1, PRR34, FBLN2, RANBP3, LPAR2, STMN2, RFPL3, OASL, CTRC,
OLIG2, CHST5, BBOX1, MARCHF3, GRM6, RPH3A, AFF2, PRDM12, ARL14, FAM90A1, TINAGL1, DRD5, AQP8, CEACAM7, BFAR, CHRNA2, INSL5, CHRNG, KLF2, A2M, CHRNA10, PAMR1, EEF1D, TCL6, IKZF3,
PCDHGA9, S100A4, PHAF1, MTUS2, MAGEL2, ZNF446, ATG10, SIGLEC15, GMEB1, KBTBD11, ABHD14A, ZNF430, ELOB, MAP2, DHRS9, KIF1A, NCAN, TCTN2, NXF2, MRGBP, RASGRP2, NHERF4, GLA, ZC4H2, TAAR2,
NDUFC1, GCG, FXYD6, DNAJA4, MT1F, MAPK10, IFNB1, SQOR, MSI1, WDR4, PRR13, CTDP1, VILL, SF3B5, NUDT11, CSPG5, SLC22A17, PDSS2, PLCH1, MED18, ERC1, IL1R2, PKD2L1, ATP5PO, TGIF1,
MOGAT2, FAM66D, DHRS2, MIR124-1HG, DPP6, TOE1, GAN, DGKG, TREM2, TMEM143, ZKSCAN7, CXCR1, TTYH1, RPL36, SALL1, AMH, SEMA6A, ARHGEF4, PPID, CD177, DDX3Y, ADRA1D, SLC5A5, MRPL4, MUC2,
CCNH, ZNF423, VPS33A, APLNR, NDUFS7, SLC12A3, TEDC2, PAK3, ATP1B1, ZNF212, NRXN1, FRAS1, WWOX, CNN1, SPINK4, RUNDC3A, USH1C, ADGRG3, LMO2, NELFCD, SLC17A6, PRTN3, PCDHGB4, CYLC1, ADAM30,
BICDL1, FBXL14, SDK2, CST3, USP2, CITED1, PSMB3, PADI1, EVX1, ELAVL4, FAM182A, TMPRSS11E, CEACAM1, ARHGAP24, CEACAM4, ELAC1, IFNA21, CALB2, TRPV5, ZNF43, MT1M, TPH1, TRAPPC14, KRTAP5-8, MT1G,
UGT2A3, OPHN1, SATB2, HCFC1, LGALS13, HLA-DRB1, RPS28, PIK3CG, ATP5F1D, MADCAM1, SLC2A3, RGSL1, CTRB2, RHO, SLC28A1, STRADA, TRPA1, SLC7A4, MEOX1, CNN2, PLCD1, OLFM4, NEURL1, GPSM3, IPPK,
POTEKP, MS4A12, SPTB, AOC1, AKIRIN1, CAMK2A, ZNF14, KDM8, ANKRD11, CR1, ECE2, GRIK5, LEFTY1, IFIT2, LHX3, KCNE4, KYAT1, OR2B6, ZNF253, S100B, AKR1B10, BCAN, DNAH6, SLC38A1, ANXA11,
NR4A2, OR7A17, ELANE, NAMPT, GPR75, PCDH17, DNAH2, GABRA1, BMERB1, CPLANE2, CPNE1, TMEM53, EGLN2, CERS4, BEX1, CCDC30, DRC4, CADM3, ZNF280A, PLBD1, CARTPT, KHDRBS2, RECQL4, DISC1, SULT4A1,
AHCY, GSTCD, NUP133, CLDN8, B3GALT5, ADIRF, SHCBP1L, ZNF821, VEZT, ASIC4, MICAL1, ATP8B4, CNR2, IGSF1, ZNF16, ARMCX1, CCDC177, LEP, FAM174C, FHL1, C11orf21, ZNF408, KRT20, ITM2C, NLRP1,
RFPL2, SFRP5, ERGIC3, PRY, ANXA10, PLCXD1, IFT52, KCNJ15, KCNAB2, RPS11, KRT10, PPARA, VRTN, RASL12, PCDHB3, KCNJ14, DOK5, ARHGEF18, GNG3, HK2, HNF4A, LAIR1, MMP15, NPHS2, PNP,
NKX2-2, SERPINE2, GABRB1, ST8SIA1, PRPF38B, P2RX1, LILRB5, SRPK2, GNB5, TSHB, IL12RB1, SLC22A14, CITED2, TESC, TRAF3IP2, DCLK2, AAR2, CACNA1G, SLC22A6, ZNF507, PSME3IP1, SERPINB5, CRNN, CFL1, MPO
